Erk-Dependent Underlies Mesenchymal Transition GSE92333 1
Mus musculus, Enrichr library RNAseq Automatic GEO Signatures Mouse

Study: GSE92333
Set type: genes differentially expressed between conditions of a GEO RNA-seq study

Up-regulated or higher (250):
Spon2 Coro6 Rnf185 Ncoa4 Anxa8 Galnt10 Slc12a7 Bco1 Rab3il1 Eno3 Eeig1 Optn Afap1l2 Tmem220 Mxd1 Neurl1a Ahnak2 Rcan1 Ypel4 Mfn2 Ap5b1 Dnajb2 Arrb1 Rit1 Cln6
Padi2 Isg20 Epb41l4b Tgfbi Psd3 Bsdc1 Tmem43 AA986860 Pfkfb3 Epb41l4a Eef2k Ric1 Parm1 Mcf2l Rnf149 Blnk Alpl Usp54 Hsd3b7 Gpatch2 Cish Arl4d Atp8a1 Ddr1 Chst15
Sh3tc1 Isg15 Cux1 Misp Lrrc75a Cpt1a Kank2 Gucd1 Parp9 Zbtb7c Mkrn1 Ube2h Pdcd1lg2 Lgr4 Insyn1 Dapp1 Snai3 Zfp672 Rnf223 Dact3 Emp2 Csf1r Spsb2 Cacna1g Hip1r
Foxn3 Lpin2 Creb3 Lgals3 Dgkq Dnajc12 Arfgef2 Tfcp2l1 Tcta Gprc5c Hdac6 Nr1h3 Sh2d3c Slc25a45 Wnt4 Cpne5 Arhgef10 Cdc42ep2 Ulk3 Kcnh6 Hfe Apob Fosl2 Atp2b4 Gadd45b
Cyp1b1 Tiparp Trafd1 Ttc39a Cbx4 Tango2 Vav2 Gab1 Tbc1d2 Ikbkg Zzef1 Atp6v1d Acox1 Glis2 GM20388 Cidec Zfp704 Camk2b Sack1c Nt5c2 Ptpra Fmn1 Nhsl2 Ntn4 Ndst1
Lrrc32 Ftl1 Mbp Tlcd5 Sqor Tom1l2 Ifi47 Mapkapk3 Smim1 Ampd3 Cipc Elmo1 Fbxl2 Ip6k3 Myo5c Hdac5 NAT6 Ajuba Cdon Rubcn Dio1 Ifi30 Zfp949 Igsf23 Zdhhc24
Tacc2 Dnaaf9 Clmn Foxn1 Ip6k1 Lysmd4 Adcy9 Golga4 Dusp16 Dsp Rhou Ifnlr1 BC022687 Tom1 Bnip5 P3h2 Osbpl5 Erbb3 Pex26 Camsap3 Cyb561d1 Snrk Cdkn1a Zkscan5 Rilp
Tlr2 Mfsd11 Me3 Itgb6 Adgrg1 Dgat2 Scpep1 Mrtfb Zbtb43 Sh3tc2 Tsku Lrrc41 Herc3 Loxl4 Dusp10 Tnfsf10 Ano1 Tmem140 Mapk4 Ggt1 Htra1 Atxn1 C1qtnf6 Nedd9 Tor3a
Mdp1 Acsl1 Gm15280 Sqstm1 Vill Epb41l3 Arfgap3 Arl6ip5 Plpp5 Pnpo Slc31a2 Kansl1l Orm2 Epn3 Tnrc6b Bmf Crybg2 Abhd14b Tafa5 Trim2 Tgfb2 Xylb Vps37c Rnh1 Irf7
Asb8 Antxr1 Unc5cl Perm1 Ctns Rhbdl2 Hyal1 Pkn1 Chmp4c Slc44a4 Lrrc75b Nagk Mia2 Eif3f Cnppd1 Mical3 Atf3 Eif2ak3 Vcam1 Slc6a8 Cldn9 Prss23 Ccdc184 Itgal Dnajc5

Down-regulated or lower (250):
Efna5, Dhx37, Ddx52, Mtcl1, Mybbp1a, Gnl2, Itpripl1, Wdr74, Tead1, Trp53, Mdn1, Usp39, Pum3, Pilrb1, Spred2, Adgre5, Zfp57, Smn1, Polr1a, Utp3, Phlda1, Tnfaip2, Grwd1, Nol6, Ccne1,
Fzd4, Nes, Pim3, Nol9, Smyd5, Map2k6, 2410002F23Rik, L2hgdh, Nol12, Cbx3-ps7, Gm5124, Etv4, Gm17052, Ksr2, Qtrt1, Myc, Nifk, Epha2, Lipt2, Dnajc21, Ddx18, Dkc1, Polr1g, Aen, Rsl24d1,
Hpdl, Exosc1, Gtpbp4, Tmem158, Errfi1, Cluh, Rita1, Rrp15, Rrp9, Fmnl3, Wdr75, Taf3, Trmt61a, Rpf2, Yars2, Dnttip2, Spry2, Dhx33, Naf1, Ccar1, Hbegf, Ndufaf4, Npat, Uck2, Fam107a,
Ddx31, Slc27a6, Tfam, Exoc6, Tbc1d15, Wdr3, Nat10, Nolc1, Vps26b, Pus7, Steap1, Ccdc86, Cx3cl1, Mak16, Cebpz, Rnps1-ps, Pop1, Ung, Mphosph10, Rsl1d1, Utp18, Heatr1, Usp10, Polr3d, Dctd,
Hccs, Rrs1, Afg2a, Mtap, Nop58, Dhrs9, Mtrr, Ints13, Pfas, Set, Slc12a2, Mettl14, Sh3bp1, Xtbd1, Noc3l, Styk1, Ddx21, Polr1b, Cdca7, Mtmr10, Utp14a, Znrd2, Nek6, Plk3, Esf1,
Klra2, Phc2, Krr1, Srd5a1, Pwp2, Clns1a, Cyria, Scaf4, Syne3, Gemin5, Dhx40, Lyar, Ltv1, Klf16, F2rl1, Kcnk2, Akap1, Nrarp, Psg17, Pilrb2, Spred1, Slc26a9, Urb2, Trpa1, Slc38a2,
Kat2a, Lrig1, Wsb1, Dnajc2, Fbxl14, Hnrnpa0, Rrp12, Fosl1, Syde1, Champ1, Lysmd2, Polr3h, Maff, Adgrf5, Dtl, Pde4b, Gnl3, Ampd2, Pprc1, Spry4, Btc, Ppid, Stard3, Socs1, Prkg2,
Zfp1008, Prps1l3, Wdr77, Kdm2b, Pitpnm2, Pdcd11, Gar1, Apoo-ps, Yeats4, Itga3, Eef1e1, Frmd4a, Polr1e, Tcf20, Noa1, Gpr39, Pcsk9, Socs5, Wdr43, Ubald2, Ccnd1, Wdr12, Rrp1b, Rmp64, Pitpnb,
C3ar1, Arl6ip6, Ddx54, Plch1, Nol8, Orc5, Apcdd1, Ppan, Mmd, Gm20521, Syde2, Slc29a2, Etv5, Gstcd, Bcl2l1, Myo19, Ptcd3, Dcbld1, Ccdc137, Pus1, Slc17a4, Atm, Pwwp3a, Nop14, Cdh17,
Ftsj3, Slc20a2, Mgat5, Txnrd3, Nop56, Usp17la, Tsr1, Nmd3, Magohb, Emp1, Rap1gap, Samd9l, Nop2, Csf2, G3bp1, Gpatch4, Nkrf, Dusp6, Ddx10, Tfap4, Tcerg1, Plat, Fam133b, Zmynd19, Tma16
